SLC2A3 (DataSet_03_233)
Homo sapiens, KnockTF

Method: differential expression after knockdown or knockout of a transcription factor or cofactor; direction is not given

Most changed genes, in the source's order (500):
AGR3, CMPK2, IFIT1, IFI44L, MAT2A, FGF13, IFI44, TRIM16, IFIT3, DDX60, IFI27, BST2, SAMD9, LAMP3, GBP3, USP18, OAS1, NMI, AGR2, SYBU, PSMB8, PARP12, PHGDH, SERTAD3, S100A9,
MAP7D1, ZBTB26, UBE2L6, STT3A, XAF1, IFITM1, DDX19B, TRANK1, IFI6, FANCL, H2BC21, TPTE, NUPR1, CEACAM6, CDCA7L, COXFA4L3, SP110, TNNT1, MOCS3, CAV1, C14orf132, HMCN1, C12orf57, GRINA, WDR53,
PSMB9, NXT1, EOMES, CA2, PRORSD1P, MX2, ZNHIT2, RNF166, UGDH, MED15, RBM4B, SCUBE2, ASCL1, TIGD1, PARP9, BCAS1, NR2F2, BAX, CRISP3, CENPK, MUC1, NUDT6, ZNF557, RBM15, PSENEN,
SERTAD1, ISG15, MACC1, CNOT3, PPP1R13L, STRN4, MAD2L1BP, GCHFR, UNC13B, SLC16A14, GYS1, GMPR, PARP14, LOC283335, HERC6, CHRAC1, VTCN1, RPN1, DMRTA1, EGR2, AKT1S1, KRT81, SNRNP40, EIF2AK1, SHFL,
KIF14, TWSG1, RBM4, SULF1, NCEH1, CDH18, KCTD21, MICB, CPT1C, CHST8, MME, RNF25, CENPQ, IFIH1, RDH12, RGL4, TRAPPC6A, SHCBP1, KCTD9, THAP10, ABCD1, PRDX5, ZNF782, LGALS1, ADGRD2,
OAS3, C11orf96, DTX3L, GDI1, EIF2S3, KDM1B, PDZK1, WBP2, TMCO1, ELOVL2, RBM12B, SEMA4B, BMP3, GAL, OR3A3, RLN2, LNPK, STMN3, CALCR, RAMP3, C20orf96, RAD23A, YPEL3, GOLGA5, TSHZ1,
TBC1D30, SPATA7, EXOSC4, KBTBD11, CKB, DNASE1L2, C6orf136, COBL, SYT1, ASS1, NOTCH3, PKIB, SPDYE2, FCRLB, DRD1, PRTFDC1, MDK, KLKB1, GPANK1, NUP43, ZSCAN21, TSPYL4, STAT1, HERC5, FKBPL,
CACNG4, PNPLA4, RNF208, ZNF670, LDOC1, WASF1, TRAPPC5, HEXIM2, STRADB, HAAO, SPAG1, MX1, RASSF1, TMEM160, TMEM45A, VAV3, COL18A1, EID2B, CALM1, SUPV3L1, ALG10, SNPH, RIPK4, BMP2, BOK,
PMVK, GNE, PCSK9, ZNF420, PIAS3, PKIA, CNTF, EDN1, ABCA11P, PSORS1C1, PLSCR1, PHOSPHO2, SLFN12, FAT1, PCDH8, C1orf226, SCARNA15, MID1IP1, ATF4, CIMAP2, ASNS, C6orf52, NPEPPS, COL17A1, C10orf88,
MAN1A1, FAM174B, ARHGDIA, FZD6, RAVER1, SLC12A2, EMILIN3, PCDHGB5, SHISA2, FAM178B, BATF2, KAT2B, EFCAB7, ABCB10, CYFIP2, DAD1, LONRF2, LDB1, MAP2, SLC17A6, IFIT5, NXPH4, TSPO, SHMT2, RET,
GTF2H2B, LPAL2, UQCC4, LGALS3BP, BCDIN3D, ALKBH2, ZBTB34, HOXC10, RIGI, CAPG, EGF, PHYH, POLE, ERO1B, UGT2B15, RCN1, NFKBIL1, FABP2, DCAF16, SYPL2, CDA, DRAM1, RRAS, CDC42BPB, KBTBD4,
RBM6, SLC50A1, CEP72, GIMAP2, ZNF329, GSG1L, BEX2, TWIST1, RIN1, CLEC11A, MRPL11, AGBL2, MBOAT1, GEM, CHID1, IER5L, PEG3-AS1, SPEN, CFAP107, ENO2, RPS11, ZNF302, MMP9, HYAL3, ATP7B,
PPP1R14C, FHL1, ATG9A, FRK, ZNF526, SNRNP200, HCP5, CCND1, MAP3K12, ADD3, SASH1, TOMM22, TMEM40, EFNB2, ADAMTS19, NDRG4, ICAM3, PLIN2, SNAPC1, LMAN1L, ARRDC3, CWF19L1, HS3ST3A1, CST5, RBBP5,
PHF12, VPS37D, RPUSD2, HNRNPUL1, B3GALT6, NFKBIZ, KRTAP4-1, LYSMD1, F2RL1, TMEM101, MICALL1, MB, GARIN1A, BCAR4, ERC2, PKDCC, CYP11B2, KRT9, C3orf38, CACNG1, PCDHB14, DUSP9, ARL13B, ACY1, GZMM,
APOC1, CHML, CCDC127, TAAR8, APOE, ZNF248, DHX58, GBF1, NIBAN1, PREX1, C17orf100, KASH5, ADCY3, SYNPO2, BARX1, CNGA4, PITPNB, CASKIN2, CLSTN1, MAPKAPK2, OPLAH, ZNF718, KRTAP4-12, NTN4, GFRA1,
FTO, ARNT2, ADCY4, DNM1, SECTM1, C6orf141, USP20, MAS1, PCDH7, IFNA17, LIF, TWNK, ZNF615, ASF1B, AKR1C3, SYTL5, CTSH, KRT6A, GALP, RNF44, H2BC4, EIF2AK2, TOPBP1, CNN2, ASB8,
ZYG11A, SLC9A2, ALKBH3, OGFRL1, FBXL15, ARHGEF6, SLC22A2, RNF182, FZD2, DLEU7, PPIB, IFRD1, ADA, RHCG, IFIT2, DNAJC11, COL3A1, LCN2, DCPH1, AGPAT3, TTC39B, PMS2P2, FBXO27, ZNF616, ARF5,
FAT2, RAB31, OAS2, TSPAN1, HSD17B2, L1CAM, GABPB2, UQCC6, PDP1, ABL1, ZNF296, CRYGC, EVL, CARM1, ATL2, GLTPD2, ACBD3, UPF3A, PPP6R1, PIGM, HTT, FBLN2, WFDC10B, RBM24, SOX2,
PCDHB16, HS3ST2, NSMCE1, C19orf33, BAZ2B, RDH5, DDX60L, SF3B4, BEND5, PHLDA1, BIK, PARS2, CES4A, NAT8B, MAZ, HBBP1, TEKT2, ANKLE1, ADORA2B, APOD, AMD1, ZNF146, IRF7, PARD6B, SLC45A4,
KANK3, RRM2, ZNF623, IFNGR1, PIWIL1, FKBP6, SHPRH, ROMO1, FAP, LDLRAP1, LAMC1, RBM43, PPIH, TBCCD1, SSBP3, CEACAM5, ALKBH1, DENND4A, PFKFB3, HCFC2, BAG5, NAALADL2, TBC1D21, RBM14, CRLF1
